Organism: Homo sapiens
Source: Enrichr library LINCS L1000 Chem Pert
Set type: genes differentially expressed after treatment with a drug or compound
Resource: https://clue.io/

Up-regulated or higher (83):
GAPDH, PLPBP, KIF22, CLU, CLN5, RSU1, APOBEC3A, MIA2, WSB1, KHDRBS3, ITFG2, PATJ, TDRD3, HTR3A, ASMTL, SYK, APOE, IFNW1, ITGB1, SULT1E1, LOX, EDA, TPI1, CYP2R1, ERC2-IT1,
NPM3, FOXC2, PKP3, PCMT1, ADA, CST6, ARHGEF10, DGCR6L, HUS1, CHCHD7, DSG2, KCNK5, IGF1R, SERPINA6, ALDH1L1, MACF1, GNL3L, TJAP1, PRY, DCAF6, ADSL, EI24, ASCL1, PSMA7, TBC1D1,
BET1, ETV2, HSPA1L, SEC63, OGFOD1, PRKCI, NPM1, TIMP3, DDB2, RGS5, RAD50, ARID4B, QKI, NRG1, PRNP, DUSP22, KAT7, TCP10L3, COLQ, CLCNKB, ADAM23, AK2, PTK2B, GLO1, HUNK,
ULK2, RPAIN, CASP6, IL16, PRG4, COL4A1, TGFB2, ITGA10

Down-regulated or lower (156):
ABHD2, ABLIM1, ACOT13, ACTB, ADAM5, ADCY1, ADCY10, ADCY2, ADGRE3, ADGRE5, ADRB2, ADSS2, ALAD, ALOX12, ALOX12B, AMH, ANKRD2, ANKRD27, ANO10, ANXA2, ANXA3, AP1S1, AP4S1, APAF1, APMAP,
APOC4, APOD, APPBP2, ARF1, ARHGAP25, ARHGAP26, ARHGDIB, ARHGEF40, ARIH2, ARL1, ARMC8, ASB1, ASH1L, ASS1, ASTN1, ATP5MJ, ATP6V1D, BABAM2, BAD, BBX, BCL10, BIRC3, BRCA2, BTD, BTN3A1,
C2CD2, CAPN1, CASP10, CASP2, CASP3, CCDC33, CCHCR1, CCL5, CD47, CD84, CD86, CDC14A, CDC14B, CDC42EP3, CDH18, CDKL5, CENPA, CES3, CETN3, CETP, CHEK1, CIAO3, CILP, CLN3, CNOT4,
CNOT6, COA1, COL4A6, CPNE6, CRIPT, CRK, CROCC, CSTF1, DAPK3, DAXX, DBN1, DCAKD, DCP1A, DEGS1, DPY19L2P2, DUSP3, EAF2, EED, EIF3H, EIF4EBP1, ELF5, ELMO1, ENPP1, ERI2, ESS2,
EVA1B, FAM215A, FERMT2, FGFR2, FKBP15, FOLH1, FRAT1, FRAT2, FUBP1, FXYD3, GABRG2, GABRR2, GFI1B, GIP, GK, GMIP, GMPR2, GNAS, GNPDA1, GP2, GPATCH3, GPX7, GRK3, GTF2A1, GUCY1A2,
H2AC6, H2AZ2, H2BC5, HMGCS1, HROB, IKBKE, IL1B, JMJD6, KIFBP, LAGE3, LSR, MACF1, MYL9, NALF2, OXCT1, PIN1, RAB27A, RPL39L, SACK1E, SATB1, SMYD3, SNCA, STAT5B, TFDP1, TIMM17B,
TMEM230, TOR1A, YJU2, ZC2HC1C, ZNF862, ZSCAN12

Gene set: CPC008 A375 24H-ncgc00185094-01-10.0
